Organism: Homo sapiens
Source: Harmonizome dataset LINCS L1000 CMAP CRISPR Knockout Consensus Signatures
Set type: gene perturbation
Association: gene-gene associations by differential expression of gene A following perturbation of gene B
Measurement: gene expression by L1000 assay

Increased expression (250):
RPS4Y1, EIF1AY, ARPP19, KDM5D, POLE2, DLGAP5, MAD2L1, BIRC5, SERPINF1, PLN, KRT19, CCNA2, HMGB2, CCNB1, HADHA, GLUL, ITGB3BP, MLF1, ENO2, ITGAE, PAK1IP1, MMP12, RPA3, TMEM38B, PSRC1,
COL1A2, LBR, NSL1, NUCKS1, COMMD8, ARL3, NEK2, DUT, THBS1, CETN2, CCNB2, NUSAP1, IDH2, PLAT, TRMT5, RBM3, CDCA4, LSM2, AKR7A2, GCA, PCP4, DCK, CDK1, MYO5C, RMI1,
RARRES1, PPP3CB, CD48, SPA17, CDKN3, TXNDC9, ACAT2, LMNB1, RTN3, COPS4, MEIS2, DEK, FAM171A1, DCXR, NPM3, PTTG1, NTS, GET1, CENPU, CPVL, THYN1, FXYD6, PECR, NIPSNAP2, STEAP1,
GINS2, PBK, SDHAF3, KIF20A, METRN, OIP5, ELOVL6, FADS1, DET1, HMGB1, IGFBP2, RAPSN, PRC1, CCNF, LPAR6, HPF1, MDK, INSIG1, TMEM14A, COLEC12, TMEM14B, RNASE1, HMMR, COG7, RSL24D1,
TMX1, PSIP1, OLFM4, THAP12, B3GNT1, COQ2, HMGB3, USP1, TMEM231, LTBP1, SEC23A, CDKN1B, CD52, ANXA6, PPA2, TUBA1A, ATF1, DPYD, VBP1, HMGN2, AMD1, PIMREG, SIVA1, F12, TMEM106B,
NCAPD3, AKR7A3, SDC2, CD9, PDSS1, EXTL2, IFT46, SPC25, ACTL6A, MAP2K6, RUVBL1, GINS1, SPON1, HS3ST1, ADK, MSMO1, PRKCB, ESD, PTP4A2, CDC45, PPP2R3C, IFT52, MCM6, SLC30A5, RNF144A,
PPP3CA, APIP, NUP37, MRTFB, BCL2, PEX2, ACP5, APOBEC3G, GNG10, PRDX4, MAOA, ABHD10, ECI2, AURKA, PIR, NEK4, TMEM158, ARHGAP15, FGFR3, DBF4, DCUN1D4, ADH5, RLIG1, CD2, VRK1,
POLB, PTPRD, HDAC2, BTK, CASP1, FBXO5, ASCL1, SKIC8, ACTR6, ADSL, PRR7, ALDH3A2, MNS1, NR2F1, KRT13, ACP3, RACGAP1, RPA1, RBBP4, NR1D2, MCUB, ADH1C, MKKS, PRIM1, KIF1B,
GPR88, PDIA3, CBX3, CDC20, PDCD10, SNRNP25, EIF4E, POLR2G, SDHD, IGFBP5, ALDH3A1, EFHC2, BCL11A, SLC37A4, CLDND1, HMGN4, IDI1, RNASE6, PLEKHF2, TMEM168, GCHFR, GPM6A, NBL1, PTK7, NXT1,
SNX10, PTPRN2, IARS2, RHOT1, NQO1, ECT2, RAD51AP1, RCN2, PSMD10, RAMP1, ENC1, ASNSD1, SAMSN1, CSRP3, TRAPPC3, TSNAX, CDC42, NDN, NUDT21, KRCC1, SNRNP40, GSTO1, UTP18, CA14, ZBTB18

Decreased expression (250):
HSPA1A, XIC, CDKN1A, SCGB2A2, IL32, KRT14, SCGB1D2, AQP3, MGLL, HSPB8, SLC38A1, SGK1, DNAJB2, KRT17, MVP, POLDIP2, STC2, HMOX1, CRYAB, OXTR, PLIN2, CEBPA, CD55, TUBA4A, ABLIM1,
CA2, TNFRSF10B, KRT7, PERP, MAN2A1, SERPINB2, ECM1, DOCK9, ZYX, TSC22D2, MAP7, PKD1P1, ABHD4, AMIGO2, DNAJA3, BCL3, FNDC3B, MKNK2, SLC2A6, KRT18, RFTN1, SCGB2A1, HSPB1, GNAS, AMOTL2,
CHAC1, ADM, CTSA, PLAAT3, SLC31A2, SERPINB5, MYO6, MIR22HG, MT1X, TIMP1, SQSTM1, CX3CL1, CX3CR1, TM4SF1, RUNX3, TENT5A, KRT23, CXCL2, RND3, S100A11, ZMAT3, TUFT1, HECA, IGF2R, PFKFB3,
AMDHD2, RELB, DEFB1, GSTP1, HOPX, OSBPL10, CITED2, KLF4, PEG10, H2BC5, FHL2, CDA, RGS16, TIPARP, MYH9, ANO1, IER5, NCOR2, DDX3X, CDIPT, AZGP1, ACTN4, RABEP2, ABCG1, UPP1,
PDZK1IP1, SLC2A1, SIK1, DDX21, NPC1, PXDC1, UBA1, SPRED2, SLC7A5, BTG1, G0S2, HOMER3, DUSP5, INPP4B, CTSV, ADGRG2, NDRG1, RRAD, CGA, NPIPA1, CRCT1, HIP1R, SLC18A1, MYC, TCTA,
GAREM1, ITGA3, CEBPB, GOLGA8A, PLXND1, BTG2, KRT16, CCNG2, SIRPA, TNIP1, LAMA3, CLTB, ITSN2, CCN2, EZR, STX16, DSP, MAP1LC3B, SEC14L1, USP9X, AUTS2, TGFBI, MET, HSPH1, SLC6A14,
MTCL1, JAK1, VAMP1, LRP4, HK2, MINK1, PLCB4, SOX9, PPFIA1, GADD45A, P4HA2, IFI27, LSM5, KLK5, EGFL6, MT1G, OSBPL2, EPS8L2, RBMS1, DST, CRYBG1, SMAD7, SH3BGRL3, STAT6, OFD1,
PXDN, TMCC1, SDC4, QPRT, NEAT1, CLU, DRAM1, CARD10, PRR13, LYPD3, SEMA5A, KANK1, MICAL1, JMJD6, DMTF1, RAP1GAP2, DKK1, RAB9A, RGS13, MT1H, TPP1, BSG, JUNB, EGR1, SPATA20,
SEL1L3, FABP4, PMEPA1, QPCT, LRPAP1, GLRX, DUSP4, CRABP2, SPR, HMGCS2, SHC1, RRAGD, GOLGB1, SCPEP1, CLIP2, CLIC3, GAL, HBP1, ITGA6, ZNF281, AACS, PLOD3, LAMC2, KCNJ16, EPHA2,
CCN3, BMP2, MCM2, ALAS1, COL7A1, TAX1BP1, GRINA, FTH1, CDC34, DAB2, QSOX1, TRIM29, CD70, PINK1, BAG3, PPL, PMAIP1, GALNT2, NFKBIA, PILRB, MT1F, PLXNB2, MGRN1, SLPI, COL4A2

Set: DSG1
desmoglein 1. This gene encodes a member of the desmoglein protein subfamily. Desmogleins, along with desmocollins, are cadherin-like transmembrane glycoproteins that are major components of the desmosome. Desmosomes are cell-cell junctions that help resist shearing forces and are found in high concentrations in cells subject to mechanical stress. This gene is found in a cluster with other desmoglein family members on chromosome 18. The encoded protein has been identified as a target of auto-antibodies in the autoimmune skin blistering disease pemphigus foliaceus. Disruption of this gene has also been associated with the skin diseases palmoplantar keratoderma and erythroderma. [provided by RefSeq, Feb 2015] (NCBI Entrez Gene Database, 1828)
Link: https://ncbi.nlm.nih.gov/gene/1828
